LJP009 A375 24H-dabrafenib-0.12
Homo sapiens, Enrichr library LINCS L1000 Chem Pert

Set type: genes differentially expressed after treatment with a drug or compound
Resource: https://clue.io/

Up-regulated or higher (83):
- ABLIM1 (actin binding LIM protein 1)
- ACKR3 (atypical chemokine receptor 3)
- ADD3 (adducin 3)
- AMDHD2 (amidohydrolase domain containing 2)
- ARHGAP32 (Rho GTPase activating protein 32)
- ARMCX2 (armadillo repeat containing X-linked 2)
- ATP1B1 (ATPase Na+/K+ transporting subunit beta 1)
- BBX (BBX high mobility group box domain containing)
- BEX4 (brain expressed X-linked 4)
- C1R (complement C1r)
- CASP1 (caspase 1)
- CCNG2 (cyclin G2)
- CEP70 (centrosomal protein 70)
- CFB (complement factor B)
- CLCN3 (Cl-/H+ antiporter 3)
- CPQ (carboxypeptidase Q)
- CRISP3 (cysteine rich secretory protein 3)
- CYBA (cytochrome b-245 alpha chain)
- DHRS1 (dehydrogenase/reductase 1)
- DMBT1 (deleted in malignant brain tumors 1)
- FADS1 (fatty acid desaturase 1)
- FCGBP (Fc gamma binding protein)
- G0S2 (G0/G1 switch 2)
- GAS6 (growth arrest specific 6)
- GPX3 (glutathione peroxidase 3)
- GSE1 (Gse1 coiled-coil protein)
- IGFBP5 (insulin like growth factor binding protein 5)
- IRF9 (interferon regulatory factor 9)
- KCNK1 (potassium two pore domain channel subfamily K member 1)
- LCN2 (lipocalin 2)
- LOX (lysyl oxidase)
- LY96 (lymphocyte antigen 96)
- MARCHF6 (membrane associated ring-CH-type finger 6)
- MATN2 (matrilin 2)
- MINDY1 (MINDY lysine 48 deubiquitinase 1)
- MSRB2 (methionine sulfoxide reductase B2)
- MTMR11 (myotubularin related protein 11)
- MVP (major vault protein)
- MXI1 (MAX interactor 1, dimerization protein)
- MYLK (myosin light chain kinase)
- NCK2 (NCK adaptor protein 2)
- NHERF1 (NHERF family PDZ scaffold protein 1)
- NR1H2 (nuclear receptor subfamily 1 group H member 2)
- NUDCD3 (NudC domain containing 3)
- NUPR1 (nuclear protein 1, transcriptional regulator)
- OLFM4 (olfactomedin 4)
- OPHN1 (oligophrenin 1)
- PDCD4 (programmed cell death 4)
- PIK3R1 (phosphoinositide-3-kinase regulatory subunit 1)
- PLA2G2A (phospholipase A2 group IIA)
- PLAAT4 (phospholipase A and acyltransferase 4)
- PLEKHB1 (pleckstrin homology domain containing B1)
- PRAF2 (PRA1 domain family member 2)
- PTGS1 (prostaglandin-endoperoxide synthase 1)
- RARRES1 (retinoic acid receptor responder 1)
- RETREG1 (reticulophagy regulator 1)
- RHOBTB3 (Rho related BTB domain containing 3)
- RHOC (ras homolog family member C)
- RSRP1 (arginine and serine rich protein 1)
- SERPINB9 (serpin family B member 9)
- SHC1 (SHC adaptor protein 1)
- SHTN1 (shootin 1)
- SLC4A4 (solute carrier family 4 member 4)
- STAT3 (signal transducer and activator of transcription 3)
- STS (steroid sulfatase)
- SULT1A1 (sulfotransferase family 1A member 1)
- TCTN1 (tectonic family member 1)
- TF (transferrin)
- TFPI (tissue factor pathway inhibitor)
- TMCC1 (transmembrane and coiled-coil domain family 1)
- TMED10 (transmembrane p24 trafficking protein 10)
- TMEM164 (transmembrane protein 164)
- TMEM45A (transmembrane protein 45A)
- TMT1A (thiol methyltransferase 1A)
- TPP1 (tripeptidyl peptidase 1)
- VAT1 (vesicle amine transport 1)
- VTCN1 (V-set domain containing T cell activation inhibitor 1)
- VWA5A (von Willebrand factor A domain containing 5A)
- WDTC1 (WD and tetratricopeptide repeats 1)
- WNT5A (Wnt family member 5A)
- XIST (X inactive specific transcript)
- ZCCHC24 (zinc finger CCHC-type containing 24)
- ZMAT3 (zinc finger matrin-type 3)

Down-regulated or lower (82):
- AGTR1 (angiotensin II receptor type 1)
- ANP32A (acidic nuclear phosphoprotein 32 family member A)
- ANP32E (acidic nuclear phosphoprotein 32 family member E)
- AQP3 (aquaporin 3 (Gill blood group))
- BIRC5 (baculoviral IAP repeat containing 5)
- CACYBP (calcyclin binding protein)
- CD24 (CD24 molecule)
- CDC20 (cell division cycle 20)
- CEMIP2 (cell migration inducing hyaluronidase 2)
- CKS2 (CDC28 protein kinase regulatory subunit 2)
- CLPX (caseinolytic mitochondrial matrix peptidase chaperone subunit X)
- CLU (clusterin)
- COL4A2 (collagen type IV alpha 2 chain)
- COL6A1 (collagen type VI alpha 1 chain)
- CST7 (cystatin F)
- DDX3Y (DEAD-box helicase 3 Y-linked)
- DEFB1 (defensin beta 1)
- DTL (denticleless E3 ubiquitin protein ligase adapter)
- DUSP4 (dual specificity phosphatase 4)
- DUSP6 (dual specificity phosphatase 6)
- EBP (EBP cholestenol delta-isomerase)
- EIF1AY (eukaryotic translation initiation factor 1A Y-linked)
- ENPP2 (ectonucleotide pyrophosphatase/phosphodiesterase 2)
- FABP5 (fatty acid binding protein 5)
- FBP1 (fructose-bisphosphatase 1)
- FGFR1 (fibroblast growth factor receptor 1)
- FGFR2 (fibroblast growth factor receptor 2)
- FKBP11 (FKBP prolyl isomerase 11)
- FOSL1 (FOS like 1, AP-1 transcription factor subunit)
- FSCN1 (fascin actin-bundling protein 1)
- GEM (GTP binding protein overexpressed in skeletal muscle)
- GSPT1 (G1 to S phase transition 1)
- HBD (hemoglobin subunit delta)
- HMGA2 (high mobility group AT-hook 2)
- HPRT1 (hypoxanthine phosphoribosyltransferase 1)
- HSP90AA1 (heat shock protein 90 alpha family class A member 1)
- HSPA8 (heat shock protein family A (Hsp70) member 8)
- HSPD1 (heat shock protein family D (Hsp60) member 1)
- HSPH1 (heat shock protein family H (Hsp110) member 1)
- ITGB5 (integrin subunit beta 5)
- KPNA2 (karyopherin subunit alpha 2)
- LAPTM4B (lysosomal protein transmembrane 4 beta)
- LMNB1 (lamin B1)
- MTCL1 (microtubule crosslinking factor 1)
- NME1 (NME/NM23 nucleoside diphosphate kinase 1)
- NOP56 (NOP56 ribonucleoprotein)
- NRN1 (neuritin 1)
- PAICS (phosphoribosylaminoimidazole carboxylase and phosphoribosylaminoimidazolesuccinocarboxamide synthase)
- PCLAF (PCNA clamp associated factor)
- PCNA (proliferating cell nuclear antigen)
- PHB1 (prohibitin 1)
- PHLDA1 (pleckstrin homology like domain family A member 1)
- PNP (purine nucleoside phosphorylase)
- POLE2 (DNA polymerase epsilon 2, accessory subunit)
- POPDC3 (popeye domain cAMP effector 3)
- PRKCZ (protein kinase C zeta)
- RAD23B (RAD23 nucleotide excision repair protein B)
- RAN (RAN, member RAS oncogene family)
- RCC1 (regulator of chromosome condensation 1)
- RGCC (regulator of cell cycle)
- RRBP1 (ribosome binding protein 1)
- RRM2 (ribonucleotide reductase regulatory subunit M2)
- S100A9 (S100 calcium binding protein A9)
- SEPTIN9 (septin 9)
- SERBP1 (SERPINE1 mRNA binding protein 1)
- SLC16A3 (solute carrier family 16 member 3)
- SLCO4A1 (solute carrier organic anion transporter family member 4A1)
- SNRPB (small nuclear ribonucleoprotein polypeptides B and B1)
- SPARC (secreted protein acidic and cysteine rich)
- SPRY2 (sprouty RTK signaling antagonist 2)
- STK17A (serine/threonine kinase 17a)
- STMN1 (stathmin 1)
- TGFBR2 (transforming growth factor beta receptor 2)
- TLR4 (toll like receptor 4)
- TM4SF1 (transmembrane 4 L six family member 1)
- TMEM97 (transmembrane protein 97)
- TOP2A (DNA topoisomerase II alpha)
- TYMS (thymidylate synthetase)
- UBE2C (ubiquitin conjugating enzyme E2 C)
- VDAC1 (voltage dependent anion channel 1)
- YKT6 (YKT6 vesicular SNARE protein)
- ZMYM2 (zinc finger MYM-type containing 2)
